Organism: Homo sapiens
Source: Harmonizome dataset DeepCoverMOA Drug Mechanisms of Action
Set type: drug perturbation
Association: gene-small molecule associations by differential expression of gene following small molecule perturbation
Measurement: protein expression by mass spectrometry

High expression (100):
PIP, HMOX1, ADAM22, TAFAZZIN, NF1, JUN, HBA1, SBSN, DOP1A, COL1A1, CLU, KMT2B, TMUB1, F5, SESN2, C1QTNF3, CYP4F11, BAG3, CCDC158, UPP1, CPN1, PRG4, TP73, TMOD2, HIPK1,
LAMB3, ALPK3, SERPINB8, PSMC1, HSPA6, COL14A1, GSTA1, DCHS2, HSPA1A, CTSL, FOSL1, FHIT, IFRD1, LAMC2, AZGP1, PEX2, PIM1, RAP1B, VTN, F2, INHBA, TRIML2, ADCY10, IGFBP2, THBS1,
HAL, XBP1, IGFBP3, ALAS1, RND3, PPP1R15A, TACC3, SPATA13, MAP1LC3B2, CHST3, FLNC, HSPA8, QSOX1, C18orf32, DENND3, TSPYL2, IGFBP5, TIMP3, SLC35F3, TROAP, NCKAP1L, KIAA0513, DNLZ, MYC, OTC,
TTC14, DENND2D, SERPINE1, RNF6, SRXN1, KIAA0825, IRS2, ZFP36L1, FJX1, CCN2, NIBAN1, TRIB3, TMC4, FITM2, C2CD3, SMTN, MCL1, ABCA3, SLC61A1, TTC17, DUOX1, ZDHHC21, ARMCX5, LAMA3, MREG

Low expression (99):
- DPY30 (dpy-30 histone methyltransferase complex regulatory subunit)
- PIEZO2 (piezo type mechanosensitive ion channel component 2)
- MRPS18C (mitochondrial ribosomal protein S18C)
- DCAF16 (DDB1 and CUL4 associated factor 16)
- PAK5 (p21 (RAC1) activated kinase 5)
- CILK1 (ciliogenesis associated kinase 1)
- ENO1 (enolase 1)
- FAM120C (family with sequence similarity 120 member C)
- SNRNP35 (small nuclear ribonucleoprotein U11/U12 subunit 35)
- VWA1 (von Willebrand factor A domain containing 1)
- SNCA (synuclein alpha)
- S100A2 (S100 calcium binding protein A2)
- RTL8C (retrotransposon Gag like 8C)
- PMF1 (polyamine modulated factor 1)
- PTMS (parathymosin)
- B2M (beta-2-microglobulin)
- AMACR (alpha-methylacyl-CoA racemase)
- AMFR (autocrine motility factor receptor)
- COL6A3 (collagen type VI alpha 3 chain)
- ATRN (attractin)
- SEMA4D (semaphorin 4D)
- PTMA (prothymosin alpha)
- PLXNB1 (plexin B1)
- SP140L (SP140 like nuclear body protein)
- SLC35A3 (solute carrier family 35 member A3)
- ARAP2 (ArfGAP with RhoGAP domain, ankyrin repeat and PH domain 2)
- ZNF428 (zinc finger protein 428)
- COA5 (cytochrome c oxidase assembly factor 5)
- SOX4 (SRY-box transcription factor 4)
- CENPH (centromere protein H)
- CEMIP (cell migration inducing hyaluronidase 1)
- THSD4 (thrombospondin type 1 domain containing 4)
- DDT (D-dopachrome tautomerase)
- MED29 (mediator complex subunit 29)
- KDM5B (lysine demethylase 5B)
- GAB1 (GRB2 associated binding protein 1)
- TOMM7 (translocase of outer mitochondrial membrane 7)
- MOB2 (MOB kinase activator 2)
- MFAP3 (microfibril associated protein 3)
- H3C1 (H3 clustered histone 1)
- ADGRF1 (adhesion G protein-coupled receptor F1)
- FCHSD2 (FCH and double SH3 domains 2)
- GLDC (glycine decarboxylase)
- RBM41 (RNA binding motif protein 41)
- ZDHHC23 (zDHHC palmitoyltransferase 23)
- MGRN1 (mahogunin ring finger 1)
- SP100 (SP100 nuclear body protein)
- NDUFA3 (NADH:ubiquinone oxidoreductase subunit A3)
- ABAT (4-aminobutyrate aminotransferase)
- SLC1A3 (solute carrier family 1 member 3)
- RWDD1 (RWD domain containing 1)
- SIRT3 (sirtuin 3)
- OMA1 (OMA1 zinc metallopeptidase)
- DXO (decapping exoribonuclease)
- AOC1 (amine oxidase copper containing 1)
- PRKCQ (protein kinase C theta)
- PAFAH1B2 (platelet activating factor acetylhydrolase 1b catalytic subunit 2)
- IFIT1 (interferon induced protein with tetratricopeptide repeats 1)
- ATP6V0C (ATPase H+ transporting V0 subunit c)
- HFM1 (helicase for meiosis 1)
- BCAM (basal cell adhesion molecule (Lutheran blood group))
- RIGI (RNA sensor RIG-I)
- SLC2A13 (solute carrier family 2 member 13)
- SMPD1 (sphingomyelin phosphodiesterase 1)
- ENDOV (endonuclease V)
- YAF2 (YY1 associated factor 2)
- PBX3 (PBX homeobox 3)
- NDUFB11 (NADH:ubiquinone oxidoreductase subunit B11)
- SLC22A23 (solute carrier family 22 member 23)
- ATP23 (ATP23 metallopeptidase and ATP synthase assembly factor homolog)
- JDP2 (Jun dimerization protein 2)
- PAIP2 (poly(A) binding protein interacting protein 2)
- NUTF2 (nuclear transport factor 2)
- NKAP (NFKB activating protein)
- FAM171A2 (family with sequence similarity 171 member A2)
- SLC25A30 (solute carrier family 25 member 30)
- ALKBH7 (alkB homolog 7, RNA demethylase)
- PGGT1B (protein geranylgeranyltransferase type I subunit beta)
- CACNA2D2 (calcium voltage-gated channel auxiliary subunit alpha2delta 2)
- CHCHD2P9 (coiled-coil-helix-coiled-coil-helix domain containing 2 pseudogene 9)
- NCOR1 (nuclear receptor corepressor 1)
- NUDT6 (nudix hydrolase 6)
- SLC35A4 (solute carrier family 35 member A4)
- PSMG4 (proteasome assembly chaperone 4)
- SLC25A36 (solute carrier family 25 member 36)
- LIMCH1 (LIM and calponin homology domains 1)
- PLEKHA6 (pleckstrin homology domain containing A6)
- EPN3 (epsin 3)
- CYB5A (cytochrome b5 type A)
- GAS2L1 (growth arrest specific 2 like 1)
- PLCL2 (phospholipase C like 2)
- NECTIN1 (nectin cell adhesion molecule 1)
- SASH1 (SAM and SH3 domain containing 1)
- POLR2I (RNA polymerase II subunit I)
- MPC2 (mitochondrial pyruvate carrier 2)
- PPP1R11 (protein phosphatase 1 regulatory inhibitor subunit 11)
- SH3BGRL (SH3 domain binding glutamate rich protein like)
- BLOC1S1 (biogenesis of lysosomal organelles complex 1 subunit 1)
- KRAS (KRas proto-oncogene, GTPase)

Set: MRS 2578
Link: https://pubchem.ncbi.nlm.nih.gov/compound/16078986
